# CPC014 SKB 24H-hy-11067-10.0

Organism: Homo sapiens
Source: Enrichr library LINCS L1000 Chem Pert
Set type: genes differentially expressed after treatment with a drug or compound
Resource: https://clue.io/

Up-regulated or higher (21):
- ABHD2 (abhydrolase domain containing 2, acylglycerol lipase)
- ADAM18 (ADAM metallopeptidase domain 18)
- ADRA2B (adrenoceptor alpha 2B)
- APRT (adenine phosphoribosyltransferase)
- CCDC91 (coiled-coil domain containing 91)
- CDC14A (cell division cycle 14A)
- CDH4 (cadherin 4)
- CHD5 (chromodomain helicase DNA binding protein 5)
- CTDP1 (CTD phosphatase 1)
- DNAJC4 (DnaJ heat shock protein family (Hsp40) member C4)
- EIF4E (eukaryotic translation initiation factor 4E)
- ERBIN (erbb2 interacting protein)
- GNAI2 (G protein subunit alpha i2)
- IL27RA (interleukin 27 receptor subunit alpha)
- LOXL1 (lysyl oxidase like 1)
- NALF2 (NALCN channel auxiliary factor 2)
- NR4A3 (nuclear receptor subfamily 4 group A member 3)
- PPP1R17 (protein phosphatase 1 regulatory subunit 17)
- PTK2B (protein tyrosine kinase 2 beta)
- PVR (PVR cell adhesion molecule)
- TRIM13 (tripartite motif containing 13)

Down-regulated or lower (39):
- ABCA5 (ATP binding cassette subfamily A member 5)
- ABCA6 (ATP binding cassette subfamily A member 6)
- ADAM23 (ADAM metallopeptidase domain 23)
- ADK (adenosine kinase)
- ALDH7A1 (aldehyde dehydrogenase 7 family member A1)
- AOX1 (aldehyde oxidase 1)
- ARHGAP19 (Rho GTPase activating protein 19)
- ASMTL (acetylserotonin O-methyltransferase like)
- BAD (BCL2 associated agonist of cell death)
- BEST2 (bestrophin 2)
- BPIFA1 (BPI fold containing family A member 1)
- CA4 (carbonic anhydrase 4)
- CCR9 (C-C motif chemokine receptor 9)
- CDC16 (cell division cycle 16)
- COX7C (cytochrome c oxidase subunit 7C)
- CPA2 (carboxypeptidase A2)
- CTTN (cortactin)
- DENND2D (DENN domain containing 2D)
- DVL1 (dishevelled segment polarity protein 1)
- FAM149B1 (family with sequence similarity 149 member B1)
- GABRR2 (gamma-aminobutyric acid type A receptor subunit rho2)
- GFI1B (growth factor independent 1B transcriptional repressor)
- GJB3 (gap junction protein beta 3)
- HDAC6 (histone deacetylase 6)
- IFNA2 (interferon alpha 2)
- IGF1R (insulin like growth factor 1 receptor)
- INO80B (INO80 complex subunit B)
- INTS9 (integrator complex subunit 9)
- ITGA2B (integrin subunit alpha 2b)
- KLF9 (KLF transcription factor 9)
- MAU2 (MAU2 sister chromatid cohesion factor)
- MDN1 (midasin AAA ATPase 1)
- MSX1 (msh homeobox 1)
- PLXNB2 (plexin B2)
- PPP2R5D (protein phosphatase 2 regulatory subunit B'delta)
- PRDM2 (PR/SET domain 2)
- SERPINA6 (serpin family A member 6)
- ZC2HC1C (zinc finger C2HC-type containing 1C)
- ZNF862 (zinc finger protein 862)
